Gene set: MTAP
Species: Homo sapiens
Database: Harmonizome dataset LINCS L1000 CMAP CRISPR Knockout Consensus Signatures
Description: methylthioadenosine phosphorylase. This gene encodes an enzyme that plays a major role in polyamine metabolism and is important for the salvage of both adenine and methionine. The encoded enzyme is deficient in many cancers because this gene and the tumor suppressor p16 gene are co-deleted. Multiple alternatively spliced transcript variants have been described for this gene, but their full-length natures remain unknown. [provided by RefSeq, Jul 2008] (NCBI Entrez Gene Database, 4507)
Link: https://ncbi.nlm.nih.gov/gene/4507
Set type: gene perturbation
Association: gene-gene associations by differential expression of gene A following perturbation of gene B
Measurement: gene expression by L1000 assay

Increased expression (249):
CHP1, CD55, HLA-DRA, NFKBIE, TCIM, NEAT1, TIMM9, PCNA, HOXB2, ACOT9, PTP4A1, TNC, IRS2, CYTL1, FZD6, MTUS1, SLC26A2, ZMYM2, CHPT1, CITED2, CXCL13, HSPA2, MCOLN1, GPER1, JUP,
SCD5, COL9A3, SERPINB4, COL2A1, AKAP12, ALDH1A1, GARS1, SFRP1, DLX2, ZEB1, TNFSF10, GSN, GULP1, CD74, TSPAN8, MAF, MIA, JAM3, PLEKHF2, DCHS1, MPP1, ID3, NCOA4, GSTA4, LAMA4,
SERPINB3, TNFSF9, HLA-DRB1, MAGEA10, ACAA2, CXCL1, H2AC25, NMD3, POLE2, EPHA3, CRLF1, SULT1C2, ETHE1, ALDH1A3, MICU2, CHRNA3, SATB2, MAGEA1, DNAJA3, TMX4, NFATC3, TACC2, PRAME, SCRG1, ATP9A,
NME4, RGS1, MAOB, KHDRBS3, HLA-DPA1, HBEGF, CHGB, WWTR1, MGAT4A, HPGDS, MAGEA4, SHROOM2, ANPEP, ASS1, POLR1D, VAMP8, TMEM135, BMP2, MGP, ABCG1, ACACA, COPS2, C1QA, PCK1, S100B,
CRYL1, CEACAM1, CD177, AVPI1, CD14, SOBP, LOC730101, ITGA6, SDC3, PAK3, CD19, SMPDL3A, NUPR1, MAB21L2, SCARB2, EGR3, HEY1, SDC2, SASH3, EGR1, DYNLL1, UBL3, NBEA, BTK, VSIG4,
ANKRD10, FBN2, VWA8, IL17RB, FLRT3, H2BC9, PLK1, NAB1, GTF3C3, RPS5, HOXB7, ESD, ZMAT3, TCTN2, SIGLEC15, IQCK, BIRC3, FURIN, KRT16, TNFRSF21, CCNG2, HBD, CD79B, APOO, FGFR1,
RHBDF1, C14orf132, SPRY1, RBBP7, SYNM, CD1A, CRYAB, PCLAF, EPS8, RCBTB2, FABP5, POLR3K, EGR2, SUPV3L1, PRDX4, TSPAN1, GYPC, POU2AF1, DNAJC15, TMEM176B, KDELR3, SMS, DLK1, ATP6V1C1, CLEC2B,
SMTN, GDF15, FADS3, TFDP2, BAALC, BAG1, GLRX, CDKN2C, RRAS, H2BC12, WEE1, CSTB, SLC25A12, EPB41L3, CBS, LPAR6, SPRR2B, MATN2, STAB1, SH3TC1, MUC4, DLEU1, SAP18, PHB1, SOX10,
SKIC8, TFRC, CD164, TPD52L1, CD58, GPI, LPXN, FOXD1, MOXD1, TOM1L1, ZNF552, MEF2A, ASNS, DUSP2, TCF7L2, GPATCH8, MT1G, FASTKD1, OLA1, TOB1, SELENOT, GASK1B, FRMD4B, CYP1A1, AXIN1,
TRAF4, MPHOSPH8, NFE2L1, EMP1, CCDC28A, DNAJB9, COLEC12, HLA-DMA, RANBP9, SLC44A4, PROM1, SLC46A3, KAZN, STK32B, ZNHIT1, TSC22D1, PHOX2B, RFK, HACD3, MARCHF5, PPFIBP2, PLP1, FXYD2, CAVIN3

Decreased expression (250):
ALCAM, IKZF1, SCGB2A2, EREG, CASP2, KRT19, CX3CR1, SNAP25, PRR7, EIF5A, THY1, SNAI2, GNG11, S100A8, PIP, SLC39A8, CCNB1, IL7R, SCGB1D2, DACH1, AREG, SLCO3A1, NRGN, SRC, SDC1,
PPBP, LGR5, KYNU, ADI1, PLXNC1, KRT7, MEF2C, CFD, BEX1, NELL2, TACSTD2, DHCR24, DGKZ, IL6R, SLC5A6, OLFM1, G0S2, CXADR, ZBTB38, LOXL1, SELL, VCL, PODXL, TNFAIP6, MARCKS,
TOMM34, TPBG, CRISPLD2, PIP4K2A, IRS1, PAK1, EEF1A2, DHRS2, PF4, MBL2, OLFM4, STK10, CES1, ADAT1, HCRT, TSPYL5, NTRK2, TFF1, TBC1D9, LSM5, CCDC85B, HIP1, YWHAB, HLA-DQA1, NKG7,
MAN2A1, FGFR3, MAP3K5, GNLY, HERC5, HNRNPL, PSRC1, GCA, SEL1L3, TRIM44, VWF, PCP4, SOX17, SH3YL1, ITM2A, TYROBP, CD36, MTR, SLCO1B3, HSPA1A, UBE2G2, ARHGAP32, PKIA, DIAPH2, SPARCL1,
GGH, PCSK5, NR2F1, PLAAT4, STEAP1, IFI16, GBP1, TACC1, LGALS1, TPM4, BRD2, CRYBG1, VOPP1, MICAL2, DDAH1, AZGP1, CYBB, PARP8, MFAP3L, CD300A, COQ8A, TMBIM6, GLIPR1, KCTD12, LPCAT1,
GUCY1A1, SPINK1, TARP, FABP4, SPOCK2, SEPTIN4, ACSM3, DPY19L1, CRISP3, SAMHD1, CHST1, SPARC, ITGA8, SLC7A5, LIMCH1, MNDA, THBS2, KDSR, NDNF, S100A7, MYBL1, ACTN1, GLG1, NIBAN1, PEA15,
ST3GAL1, SHCBP1, COL10A1, LYZ, PPIF, USP22, CYP2J2, SORL1, TAGLN, SELPLG, LRRFIP1, SSX2IP, GAS1, PLPP2, PRKACB, WT1, GOLGA8H, PPP2R2B, TFPI2, AK4, RNF167, TMEM45A, ABHD6, FYB1, ZFPM2,
RDH14, WWC1, PPID, BHLHE41, C6orf62, SCG5, PRR5L, AP1M2, DIPK1A, GATA6, ESR1, GFAP, PDGFRL, KRT23, HEG1, FBXL5, KLF2, PPP3R1, FCER1A, APOLD1, ALDH3A1, FABP7, KRT13, TGFBI, IL18,
CUX2, ENAH, NKX2-2, GMPR, STT3A, GZMH, CCR2, IFI27, GGCT, F2R, SERPINA1, SV2C, GPSM2, MDM4, CTBP1, TUBA4A, LOC105375355, PTGER4, KLRF1, CLEC2D, GALNT10, SLAMF7, UBA6, LRRC15, COL6A2,
GPX2, LY75, RNASE2, PADI2, SEPTIN7, RPA3, KRT20, TAP2, TTC19, RAB25, CYCS, FCN1, PFN1, SRPX, PTGDR, CAV1, MGAM, CCNA1, UBE3B, RBBP5, CDH3, SH3BGRL3, PBX1, COL6A3, PDLIM3
